Organism: Homo sapiens
Source: Enrichr library LINCS L1000 Chem Pert
Set type: genes differentially expressed after treatment with a drug or compound
Resource: https://clue.io/

Up-regulated or higher (92):
CAPZA2, ASXL2, DNAJC9, AK2, HLF, CNMD, TP53, RBMX, CLOCK, OGT, HSD17B11, ACTG1, XYLB, AASS, NUP214, AMZ2, MAP2K4, HMOX1, CANT1, SZRD1, ABCA1, DLEC1, GAS2, MAP3K3, B3GALT1,
MIS18A, SYNGR3, CEP97, REX1BD, KLHL26, RITA1, EDEM3, AHCYL2, TMEM258, CASKIN2, LYRM1, ASRGL1, FAM234B, CD81, DMAC2L, ALDOB, REEP5, MBNL2, CDH15, ERGIC3, CDHR1, CLN5, POLD4, EED, TANC2,
AURKA, MVB12B, DNAH9, CD40, SH3BP5, HEBP1, ATP8A1, TALDO1, GPX2, ASB4, EHMT1, LOXL1, ADCY2, C11ORF48, GJB3, ERLIN1, BNC2, SLC35A1, DNAI2, TLCD3A, CLN3, EPS8L1, CDC40, AKR1B1, APOE,
BAZ2A, DBI, MMP1, PTK2B, ARL2BP, KRT34, ABAT, PROS1, ADRA1A, GNAS, B9D2, VIPAS39, ASF1A, EP300, DNASE1L1, ANKRD12, HLTF

Down-regulated or lower (75):
ABCC6, ABCC8, ACYP2, AGO2, AGPAT1, AGPAT4, AKR1C3, AKT1, ALB, ANAPC5, AP3S2, AQP1, ARID4B, ARID5B, ATN1, ATP6V0C, ATXN10, BAIAP3, BEX4, BLNK, BLOC1S1, BMAL1, CAPNS1, CASP6, CCR1,
CDC27, CDK10, CDKN2D, CERS4, CHL1, CLDN7, CPNE6, CPSF7, CRB1, DOCK9, DTNA, EID1, EIF1AX, EMC7, EPHX2, ETF1, FERMT2, FFAR2, FMO2, GABRA6, GHRHR, GPX1, GSTZ1, GTF2H2B, HESX1,
IER3, IL1R1, IQGAP1, ITPKA, LBP, LEPR, LHCGR, LINC00472, LMO4, LOC145678, MTCL1, NOL3, PHKB, RABEPK, RBM6, RPAIN, SKIC2, SMNDC1, SMYD3, SPAG7, SYK, TMCO1, VEGFD, XBP1, ZNF10

Set: CPC006 SW948 6H-mln4924-11.1
